# Atazanavir (sulfate)_H4

Organism: Homo sapiens
Source: Harmonizome dataset Tahoe Therapeutics Tahoe 100M Perturbation Atlas
Set type: drug perturbation
Association: gene-drug perturbation associations by differential expression of gene following drug perturbation
Measurement: gene expression by RNA-seq

Atazanavir (sulfate) perturbation in H4 cell line (Tahoe Therapeutics)

Increased expression (100):
COL6A3, IGFBP3, NDRG1, CXCL8, STC1, MYH9, AKAP12, TTC3, HILPDA, CALR, ZCCHC7, IGF2BP3, ERRFI1, RABGEF1, EGFR, ZNF841, LOX, EIF1, GOLGA4, GOLGB1, HNRNPA1, KCNMA1, EXT1, PABPC1, COL5A1,
HDAC9, PPP1R15A, CANX, CALU, INHBA, ATP13A3, CEMIP, MACF1, MSN, USP36, CLTC, COG5, COPB1, FNIP1, MAP4K4, SEC31A, HOOK2, CADM1, SRP54, AKAP9, MAST4, ASPH, YEATS2, CTNND1, DTNA,
GFPT1, ANKRD17, FOXJ3, APP, LMAN1, TMEM39A, RERE, PGK1, TM9SF3, PMM2, CNOT2, DYNC1H1, MT2A, SPTY2D1, PPFIBP1, TNKS, BACE2, JARID2, HERC4, ANTXR2, GPR107, GARS1, SAMD4A, RARS1, RNF216,
P4HA1, SLC31A1, GOSR1, EEF1A1, CDK13, TMEM41B, SBF2, FAM13A, DDX18, HYCC1, NF1, ZFAND3, SETD5, CLINT1, PYGL, CALD1, ACTN1, DOCK5, GPR173, SCFD2, RASA2, NPC1, NPM1, COPA, RPS13

Decreased expression (100):
FTL HSP90AA1 POTEF TIMP3 EGR1 TXNRD1 SLC7A11 GAPDH MAP1B ANXA2 PDIA3 NLGN1 SEMA3A RPLP1 CD44 PLOD2 AHR PDE4D TPM4 FTH1 GLIS3 YBX1 TMSB10 RHOBTB3 ATXN1
EDIL3 CENPF ENO1 TUBB VCL TGFBI PXDN NCOA7 HLA-B PHLDA1 TUBA1B STK17A RPS6 GNAS SAMD9 S100A10 SQSTM1 VEGFA ACTG1 HMGB1 RPL35A SLC38A2 SYT1 ZBTB38 PARP14
PRKDC SDK1 CCDC102B SERPINE2 NQO1 CD55 TMEM123 NAV3 STAT1 SAMD9L OSMR RPL35 PALLD HIBADH PRDX1 BSG LRP1B CBX3 TMOD3 ACTR2 ZSWIM6 PKM IGFBP5 EIF2AK1 PTGR1
ZNF804A IFI27 NFE2L2 CTSD FOSL1 RIGI SYNE2 HIP1 DEK TTYH3 YWHAB CAV1 RPS8 MAP4 SLC7A5 TAX1BP1 WNK1 DLG1 RPS20 LYPD6B LGALS1 BCKDHB PPDPF PTBP3 PTPRK
